VRK1 knockdown 96h HA1E
Homo sapiens, Enrichr library L1000 Kinase and GPCR Perturbations

Set type: genes differentially expressed after knockdown, knockout, mutation or overexpression of the named gene
Resource: https://clue.io/

Up-regulated or higher (300):
ACOT11, ACTN3, ADD2, AKAP17A, ALDH1L1, AMOT, ANKRD26, AP3S2, APOE, APOOL, AQR, ARHGEF15, ASMTL-AS1, ASTN1, ATF7IP2, ATG4A, ATXN2L, B3GALT1, B3GAT1, BTBD18, BTF3, BTN2A3P, BTNL3, BTRC, C5AR2,
C9orf40, CACNG1, CADM4, CAMSAP1, CCHCR1, CCL25, CDK17, CEP83, CHRNB4, CIB2, CLDN11, CLDN6, CMKLR2, CNNM1, CNTN2, CRISP2, CSTA, CUL3, CUL7, CXXC4, CYLC1, CYP7A1, CYP7B1, DCAF4, DDB2,
DENND5B, DHRS7, DIS3, DNAH2, DNAJB9, DNAJC16, DNM2, DOC2A, DRICH1, DTNA, EDRF1, EML2, ESS2, FAS, FBXL18, FBXW10B, FKRP, FLJ20712, FRS3, GFM1, GNG13, GP5, GPR135, GPR45, GPR50,
GRTP1, GSDMB, H4C4, HAGH, HBEGF, HERC2P3, HIKESHI, HSPA4, ID2B, IKBKB, IL10, IL11, IL17A, IL1A, INHA, INPP1, IZUMO4, KATNBL1, KCNIP1, KCNJ14, KDM4D, KIF17, KRT19P2, KRT36, KRT38,
KRT84, KRTAP4-7, LDLRAD4, LIN37, LIN7B, LINC00588, LMF2, LOC100507164, LOC257152, LOC284244, LOC441601, LOC729164, LRRC1, LRRC40, LYZL6, MAGIX, MAP2K5, MAPKBP1, MAPRE2, MAU2, MCF2, MCF2L-AS1, MDM2, MED9, MEF2A,
METTL2B, MINK1, MMP1, MPP2, MRM3, MTNR1B, MUTYH, MVB12B, MYH7B, MYNN, N4BP3, NAB1, NACA, NCBP3, NDRG2, NFE2L2, NFKB2, NFRKB, NKX2-5, NMRK2, NPHP1, NPHP4, NPY6RP, NR2C1, NR3C1,
NR5A1, NRL, OARD1, PAAF1, PACC1, PAK6, PCDHGA9, PCNX2, PDE4DIP, PDE6D, PGAP2, PHLDA3, PHLPP1, PIDD1, PIK3C3, PIN4, PIWIL2, PLA2G6, PLAAT2, PLEKHH3, PLK3, PLPBP, PNMT, PNPLA4, PNPLA6,
POLDIP3, POLM, PPP1R3A, PRKACA, PTPN14, PXN, QRSL1, QSER1, RAB3GAP2, RAD17, RALGDS, REEP2, REG1CP, RFPL2, RFX1, RGS12, RGS20, RGS7, RIMS2, RLBP1, RNF32, ROBO4, RORC, RPL13, RPL37,
RPL7, RPL7A, RPLP1, RPS10, RPS15, RPS18, RPS19, RPS23, RPS24, RPS28, RPS4X, RRN3P1, RRP12, RUSF1, RXRB, SARDH, SBF1, SCAPER, SCNN1G, SCRN3, SEC23B, SEMA4G, SEMA7A, SENP3, SERPINB13,
SIPA1L1, SIRPB1, SIX2, SLC25A42, SLC29A3, SLC2A4, SLC49A3, SLC6A2, SLCO1A2, SMG6, SPATA2, SRP14, SRSF11, SUPT7L, SYNJ1, SYNJ2, SZT2, TAF7L, TAOK2, TAS2R14, TAS2R8, TBC1D1, TBC1D13, TBX10, TEX41,
TFEB, THRA, THTPA, TJAP1, TKFC, TMEM121, TMEM74B, TOP3B, TPT1, TRIM26, TRIM3, TRMT13, TSC22D3, TSSC4, TTPA, TUBG2, UBE2W, UBR2, UBXN2B, URB1, VPS13A, VPS13D, VPS53, WHRN, WNT1,
WNT2B, XPC, YBX2, ZBTB6, ZC3H14, ZDHHC11, ZFP2, ZKSCAN1, ZKSCAN4, ZNF112, ZNF205-AS1, ZNF208, ZNF235, ZNF324, ZNF337, ZNF391, ZNF45, ZNF473, ZNF529, ZNF571, ZNF614, ZNF764, ZNF79, ZSCAN26, ZZEF1

Down-regulated or lower (300):
TONSL, NEUROG1, LOC100287483, RPS4Y1, QPCTL, PCDHGC3, TUBGCP5, HTR6, NPAS1, MKRN3, BAZ2A, BRSK2, CCL24, DUS2, WDR4, H2BC14, SDF2, CDH22, CALD1, EFNA5, ROR1, ENTPD2, RRAGA, HUNK, ZNF197,
SNX4, PODXL2, TAAR5, PRY, MRPS15, LOC100287590, FOXN2, KRTAP5-9, CYTH3, GRIK4, KCNC2, RGR, GART, ZSCAN2, NUDCD3, SFRP5, LMTK2, SSTR5, RREB1, MELTF, ARR3, SLC13A4, MVK, GABPA, IL23A,
DNAJC22, GEMIN2, STMN3, ACADVL, STK25, MAPK1IP1L, SYT5, RDH8, IGF2R, ZBP1, TEX13A, COTL1, HNF1A, LOC646934, ATF6B, C13ORF41, CENPI, ALLC, ASPM, MBNL1, NCLN, MYCN, CDC25C, CCN1, TCF20,
KSR1, VAPB, IFNAR2, ARHGAP11A, MBL1P, AQP2, TSR3, KCNH4, TEDAR, FOXL1, LY6G6E, CRHBP, AMBN, YY1AP1, NEIL3, UBE2C, COL1A1, CHML, NCAPH, GCGR, KCNA10, PCMT1, PMF1, KLHL36, SLC25A40,
KCNK7, SLC19A1, EXTL1, GINS3, KCNQ4, LOC100294145, PSMD2, TROAP, LOC100506571, SLC15A1, ERCC6L, IGHG1, TRAPPC9, AKAP10, OPRL1, CLCN7, BMP3, HDAC3, OR10H2, EGR1, ZNF639, FOXN1, ARMC7, HGC6.3, CREBBP,
SLC35D2, LRRC14, PTPRS, ART1, ITGB3, PRMT2, FCN2, CYP2A7P1, SLC18A3, ALPI, MMP11, NDST4, MSN, ARHGAP26, NECTIN1, CHRNA6, RAD51, WNT8B, HOXD12, LGALS14, KLHL35, HNF1B, ARID3A, ZNF207, LOC79999,
RPN1, HR, POU3F4, EPHA3, SAA3P, FBXO24, VSX1, EEF1AKMT2, AVL9, CLDN9, SUMO4, HFE, PLK4, PFN1, DLX6, LIMS3, PDGFRB, TMEM248, LIMD1, RTEL1, ARL15, P2RX3, NKX6-1, RAB7A, HOXC11,
ZNF174, ZNF280B, TMEM238L, STAB2, EXD3, DNAJA3, LINC01558, RCE1, FLT3LG, KCNK13, UCP3, HLCS, EPO, NEUROG3, SEMA3D, SLC6A11, ABCC8, FAM182B, CNGB3, ITSN1, PPARD, RPL23AP53, RECQL5, STUB1, HNRNPD,
DOK4, LBX1, NGB, CENPO, CACNA1D, CDK5R2, KCNQ3, DDO, SSB, CDC73, ELP6, CEMP1, PSMB2, CDCA8, NIN, SGCD, ADAMTS13, PIGC, SCGB2A1, CDKL1, SNRPA1, ETV1, REST, KRT3, DCLK2,
GJA8, BCAP29, B4GALT7, DDAH1, CEP250, INTS1, HJURP, TNK2, ABCA7, LPAL2, GRAP2, OPN1SW, RNLS, LRAT, AUNIP, MYL10, FBXO5, CHTOP, FKBP9, SRRT, PKMYT1, NOCT, HAND2, TREM1, AP4S1,
CFAP70, TPI1, OPRM1, CHAF1B, H2AC4, LOC100507630, LIMK1, RAD54L, AGAP2, PCYT1B, PDE10A, BNIP1, TUB, VCPIP1, PDK3, BUB1, NENF, S1PR4, H2BC3, MKRN7P, FANCA, HKDC1, PHTF1, EWSR1, USP21,
PITX3, KIF20B, VAMP4, SNTB2, SOAT2, GRK1, SUMO2, HNRNPUL2, GTSE1, TBX4, KLF17P1, BTBD7, RUNX2, PARD6B, CDC23, ANP32E, CCNT2, NCAPG, F2RL2, TFG, SHMT1, HNRNPDL, NYX, PXDN, MGAT5
